papaverine-2747
Homo sapiens, Harmonizome dataset CMAP Signatures of Differentially Expressed Genes for Small Molecules

Set type: small molecule perturbation
Association: gene-small molecule associations by differential expression of gene following small molecule perturbation
Measurement: gene expression by microarray

Increased expression (100):
- AAK1 (AP2 associated kinase 1)
- ACADS (acyl-CoA dehydrogenase short chain)
- ADGRL1 (adhesion G protein-coupled receptor L1)
- ATP10A (ATPase phospholipid transporting 10A (putative))
- ATP2A1 (ATPase sarcoplasmic/endoplasmic reticulum Ca2+ transporting 1)
- BCAP29 (B cell receptor associated protein 29)
- BCL2L10 (BCL2 like 10)
- BGN (biglycan)
- BMERB1 (bMERB domain containing 1)
- C1QB (complement C1q B chain)
- CCDC71 (coiled-coil domain containing 71)
- CCNG2 (cyclin G2)
- CHRNB3 (cholinergic receptor nicotinic beta 3 subunit)
- CIC (capicua transcriptional repressor)
- COX6A2 (cytochrome c oxidase subunit 6A2)
- CPNE7 (copine 7)
- CSF1R (colony stimulating factor 1 receptor)
- CT62 (cancer/testis associated 62)
- CYLD (CYLD lysine 63 deubiquitinase)
- DNAJC4 (DnaJ heat shock protein family (Hsp40) member C4)
- DOK1 (docking protein 1)
- DRD2 (dopamine receptor D2)
- DYRK1A (dual specificity tyrosine phosphorylation regulated kinase 1A)
- EPHB2 (EPH receptor B2)
- EPHB4 (EPH receptor B4)
- EVA1B (eva-1 homolog B)
- FBLN1 (fibulin 1)
- FHL3 (four and a half LIM domains 3)
- FKBP8 (FKBP prolyl isomerase 8)
- FLT4 (fms related receptor tyrosine kinase 4)
- FN1 (fibronectin 1)
- GNA15 (G protein subunit alpha 15)
- HAP1 (huntingtin associated protein 1)
- HMG20B (high mobility group 20B)
- HOMER3 (homer scaffold protein 3)
- ICA1 (islet cell autoantigen 1)
- IFNA14 (interferon alpha 14)
- IL11 (interleukin 11)
- IL1B (interleukin 1 beta)
- IL4R (interleukin 4 receptor)
- KAT6A (lysine acetyltransferase 6A)
- KAZN (kazrin, periplakin interacting protein)
- KCNH2 (potassium voltage-gated channel subfamily H member 2)
- LARP4B (La ribonucleoprotein 4B)
- LHX2 (LIM homeobox 2)
- LYST (lysosomal trafficking regulator)
- MAGEA6 (MAGE family member A6)
- MAN1C1 (mannosidase alpha class 1C member 1)
- MAP1A (microtubule associated protein 1A)
- MAPK14 (mitogen-activated protein kinase 14)
- MAPK8 (mitogen-activated protein kinase 8)
- MICAL1 (microtubule associated monooxygenase, calponin and LIM domain containing 1)
- MMP11 (matrix metallopeptidase 11)
- MUC3B (mucin 3B, cell surface associated)
- NAB1 (NGFI-A binding protein 1)
- NBR2 (neighbor of BRCA1 lncRNA 2)
- NDRG2 (NDRG family member 2)
- NFKBIB (NFKB inhibitor beta)
- NOX5 (NADPH oxidase 5)
- NPR2 (natriuretic peptide receptor 2)
- NR6A1 (nuclear receptor subfamily 6 group A member 1)
- NYX (nyctalopin)
- OSBPL10 (oxysterol binding protein like 10)
- PAWR (pro-apoptotic WT1 regulator)
- PER1 (period circadian regulator 1)
- PLAGL1 (PLAG1 like zinc finger 1)
- PLEKHF1 (pleckstrin homology and FYVE domain containing 1)
- POLL (DNA polymerase lambda)
- POU5F1B (POU class 5 homeobox 1B)
- PPP2R5B (protein phosphatase 2 regulatory subunit B'beta)
- PRODH2 (proline dehydrogenase 2)
- RAC2 (Rac family small GTPase 2)
- RGS10 (regulator of G protein signaling 10)
- RPL7 (ribosomal protein L7)
- RPS4Y1 (ribosomal protein S4 Y-linked 1)
- RSPH14 (radial spoke head 14 homolog)
- SHANK1 (SH3 and multiple ankyrin repeat domains 1)
- SLC25A37 (solute carrier family 25 member 37)
- SLC48A1 (solute carrier family 48 member 1)
- SLC7A11 (solute carrier family 7 member 11)
- SLC7A2 (solute carrier family 7 member 2)
- SLC8B1 (solute carrier family 8 member B1)
- SMYD2 (SET and MYND domain containing 2)
- SNCAIP (synuclein alpha interacting protein)
- SPAG8 (sperm associated antigen 8)
- SRGAP3 (SLIT-ROBO Rho GTPase activating protein 3)
- SSTR5 (somatostatin receptor 5)
- ST3GAL5 (ST3 beta-galactoside alpha-2,3-sialyltransferase 5)
- STEAP1 (STEAP family member 1)
- STX7 (syntaxin 7)
- THBS3 (thrombospondin 3)
- TMEM45A (transmembrane protein 45A)
- VAMP2 (vesicle associated membrane protein 2)
- VPS37A (VPS37A subunit of ESCRT-I)
- WIPF1 (WAS/WASL interacting protein family member 1)
- YIPF4 (Yip1 domain family member 4)
- ZER1 (zyg-11 related cell cycle regulator)
- ZNF117 (zinc finger protein 117)
- ZNF384 (zinc finger protein 384)
- ZNF516 (zinc finger protein 516)

Decreased expression (100):
HMOX1 CENPB AKAP12 CBL GINS4 ADM ARL4A MINDY3 MAGOHB AAR2 BRPF1 BFSP1 DBNDD1 PAIP2B FIP1L1 SLC16A2 TEDC2 ZNF652 MYO1F SRD5A3 ERN2 HSPA1L CALCOCO1 OGFRL1 ZSCAN31
F3 GLI3 KLHL26 ONECUT2 IL22 ZNF365 C5AR2 ZNF480 DCLRE1A WDR76 ERCC4 PLEKHO2 H4C6 FJX1 RNF43 XRCC2 MUM1 ZNF250 MITF FGD1 LCP1 ZNF544 MUL1 LZTS3 CNGB3
PDIA3 TNKS2 SCUBE2 C3orf52 STX1A FPGS MBTPS2 PHC1 NHEJ1 PGPEP1 PTPN14 FABP5 HIRA PHACTR4 TSPAN5 STT3A TRIM16 SCAI ELOVL4 C1orf159 TMPRSS3 TMSB15A KPTN RPAP2 FOLR1
SLC2A8 PLA2G10 ARHGAP11A CRABP1 ZC3H3 ADCY6 SIX1 SLC27A6 DSCAM IFT22 THNSL1 BCL9 PLCB3 PCDHA9 LYPD1 CORT GALT KBTBD4 GUSBP3 LYPD3 ZNF721 LRFN3 BCORL1 NCS1 KDM5C
